CPC012 PC3 24H-BRD-K35004659-10.0
Homo sapiens, Enrichr library LINCS L1000 Chem Pert

Set type: genes differentially expressed after treatment with a drug or compound
Resource: https://clue.io/

Up-regulated or higher (105):
CAPN10, PNMA2, DCTD, GRK6, BIRC2, CARMIL1, COCH, GALE, LRRC14, ARHGAP22, TANC2, GABBR2, DNAI2, ANKRA2, ARSD, DSG2, TCP11L1, NOS3, CCDC106, ISYNA1, INTS3, DST, ITSN1, FLJ42627, ASCL3,
ZNF132, MPIG6B, TRIB3, UBQLN2, ALDH1L1, ASCL1, ABL1, MLEC, BATF, CEP76, APEH, CDKN2D, NRL, PPP6R1, HNRNPH3, HEMK1, PKP3, PKLR, CACNG4, AASS, PLCE1, GADD45B, L1CAM, SNCA, NFATC3,
ACSF2, KIF5C, CERS4, GTF2H3, CEP72, PAX4, ARHGAP19, NRP2, RAP1GAP, CDC27, ATF1, APOE, TALDO1, HGD, HDGFL3, CA4, ASMTL, UGT8, ABCA4, ADH5, VWA7, ABI3BP, HIP1R, GGA2, CPD,
ATP5F1D, AMDHD2, TDRD3, NKAPD1, PSIP1, CDC14A, LEPR, TLCD3A, VAV3, JPT2, OR2B2, DARS1, COPZ2, ASCL2, CLEC4A, NFKBIA, GRN, GHR, DCAF11, ABI2, PTPRO, PPP1R14B, WASHC3, NAXD, KIF3B,
LHFPL6, MPC2, ATP2B1, AKT1, AP2S1

Down-regulated or lower (37):
- ASB1 (ankyrin repeat and SOCS box containing 1)
- AURKA (aurora kinase A)
- BABAM2 (BRISC and BRCA1 A complex member 2)
- BHLHE40 (basic helix-loop-helix family member e40)
- BNIP3L (BCL2 interacting protein 3 like)
- C2CD2 (C2 calcium dependent domain containing 2)
- CACNB2 (calcium voltage-gated channel auxiliary subunit beta 2)
- CBLB (Cbl proto-oncogene B)
- CD7 (CD7 molecule)
- CDC14A (cell division cycle 14A)
- CHD3 (chromodomain helicase DNA binding protein 3)
- CHRNA2 (cholinergic receptor nicotinic alpha 2 subunit)
- CSNK1A1 (casein kinase 1 alpha 1)
- CYB5B (cytochrome b5 type B)
- CYP2D6 (cytochrome P450 family 2 subfamily D member 6 (gene/pseudogene))
- DAXX (death domain associated protein)
- DEGS1 (delta 4-desaturase, sphingolipid 1)
- DSP (desmoplakin)
- EID1 (EP300 interacting inhibitor of differentiation 1)
- ELK4 (ETS transcription factor ELK4)
- ESRRG (estrogen related receptor gamma)
- GFI1B (growth factor independent 1B transcriptional repressor)
- HLA-DMA (major histocompatibility complex, class II, DM alpha)
- IGF2R (insulin like growth factor 2 receptor)
- IGFALS (insulin like growth factor binding protein acid labile subunit)
- IKBKB (inhibitor of nuclear factor kappa B kinase subunit beta)
- KYAT3 (kynurenine aminotransferase 3)
- LPGAT1 (lysophosphatidylglycerol acyltransferase 1)
- MELK (maternal embryonic leucine zipper kinase)
- NCK2 (NCK adaptor protein 2)
- NRAS (NRAS proto-oncogene, GTPase)
- OXCT1 (3-oxoacid CoA-transferase 1)
- PHC1 (polyhomeotic homolog 1)
- SKP1 (S-phase kinase associated protein 1)
- TFDP1 (transcription factor Dp-1)
- TRIB1 (tribbles pseudokinase 1)
- ZNF862 (zinc finger protein 862)
